BRD-A23801136_Rifabutin_PC3_24.0_h_10.0_um
Homo sapiens, Harmonizome dataset LINCS L1000 CMAP Signatures of Differentially Expressed Genes for Small Molecules

Set type: small molecule perturbation
Association: gene-small molecule associations by differential expression of gene following small molecule perturbation
Measurement: gene expression by L1000 assay

Increased expression (127):
- 1060P11.3
- A2M (alpha-2-macroglobulin)
- ACAT2 (acetyl-CoA acetyltransferase 2)
- ADCY2 (adenylate cyclase 2)
- ALB (albumin)
- AMIGO2 (adhesion molecule with Ig like domain 2)
- ANXA1 (annexin A1)
- ANXA4 (annexin A4)
- AREG (amphiregulin)
- ARHGDIA (Rho GDP dissociation inhibitor alpha)
- ASPN (asporin)
- BGN (biglycan)
- BTG3 (BTG anti-proliferation factor 3)
- CADM1 (cell adhesion molecule 1)
- CALM3 (calmodulin 3)
- CALR (calreticulin)
- CAST (calpastatin)
- CAT (catalase)
- CCL2 (C-C motif chemokine ligand 2)
- CD52 (CD52 molecule)
- CD74 (CD74 molecule)
- CD9 (CD9 molecule)
- CEP57 (centrosomal protein 57)
- CHAC1 (ChaC glutathione specific gamma-glutamylcyclotransferase 1)
- CHI3L1 (chitinase 3 like 1)
- CHN1 (chimerin 1)
- CIAO3 (cytosolic iron-sulfur assembly component 3)
- COL11A1 (collagen type XI alpha 1 chain)
- CP (ceruloplasmin)
- CPA3 (carboxypeptidase A3)
- CPE (carboxypeptidase E)
- CRIP2 (cysteine rich protein 2)
- CXADR (CXADR cell adhesion molecule)
- DAAM2 (dishevelled associated activator of morphogenesis 2)
- DKK3 (dickkopf Wnt signaling pathway inhibitor 3)
- DOCK4 (dedicator of cytokinesis 4)
- DSP (desmoplakin)
- EIF4A1 (eukaryotic translation initiation factor 4A1)
- EPAS1 (endothelial PAS domain protein 1)
- ETNPPL (ethanolamine-phosphate phospho-lyase)
- FARP1 (FERM, ARH/RhoGEF and pleckstrin domain protein 1)
- FN1 (fibronectin 1)
- FST (follistatin)
- GABBR2 (gamma-aminobutyric acid type B receptor subunit 2)
- GFAP (glial fibrillary acidic protein)
- GNA15 (G protein subunit alpha 15)
- GPM6A (glycoprotein M6A)
- GPM6B (glycoprotein M6B)
- GPR37 (G protein-coupled receptor 37)
- GRB7 (growth factor receptor bound protein 7)
- GREM1 (gremlin 1, DAN family BMP antagonist)
- GUCY1A1 (guanylate cyclase 1 soluble subunit alpha 1)
- HLA-DPA1 (major histocompatibility complex, class II, DP alpha 1)
- HLA-DRA (major histocompatibility complex, class II, DR alpha)
- IFNAR1 (interferon alpha and beta receptor subunit 1)
- IGFBP7 (insulin like growth factor binding protein 7)
- IGL (immunoglobulin lambda locus)
- IL1R1 (interleukin 1 receptor type 1)
- INA (internexin neuronal intermediate filament protein alpha)
- IPO13 (importin 13)
- IRF6 (interferon regulatory factor 6)
- KLHDC3 (kelch domain containing 3)
- KLK5 (kallikrein related peptidase 5)
- KRT23 (keratin 23)
- LMO3 (LIM domain only 3)
- LRIG1 (leucine rich repeats and immunoglobulin like domains 1)
- MAP7 (microtubule associated protein 7)
- MKNK1 (MAPK interacting serine/threonine kinase 1)
- MMP1 (matrix metallopeptidase 1)
- MMP13 (matrix metallopeptidase 13)
- MPO (myeloperoxidase)
- MT1E (metallothionein 1E)
- MUC16 (mucin 16, cell surface associated)
- NFATC4 (nuclear factor of activated T cells 4)
- NIT1 (nitrilase 1)
- PCK1 (phosphoenolpyruvate carboxykinase 1)
- PCSK1 (proprotein convertase subtilisin/kexin type 1)
- PDE4B (phosphodiesterase 4B)
- PDE4DIP (phosphodiesterase 4D interacting protein)
- PEG10 (paternally expressed 10)
- PHKG2 (phosphorylase kinase catalytic subunit gamma 2)
- PIK3CA (phosphatidylinositol-4,5-bisphosphate 3-kinase catalytic subunit alpha)
- PLAU (plasminogen activator, urokinase)
- PMM2 (phosphomannomutase 2)
- POLR1C (RNA polymerase I and III subunit C)
- POSTN (periostin)
- PPP1R3C (protein phosphatase 1 regulatory subunit 3C)
- PTPRZ1 (protein tyrosine phosphatase receptor type Z1)
- RAB27A (RAB27A, member RAS oncogene family)
- RAD51AP1 (RAD51 associated protein 1)
- RCAN2 (regulator of calcineurin 2)
- RGCC (regulator of cell cycle)
- RNASE1 (ribonuclease A family member 1, pancreatic)
- RSRP1 (arginine and serine rich protein 1)
- S100A8 (S100 calcium binding protein A8)
- S100A9 (S100 calcium binding protein A9)
- SCGB1D2 (secretoglobin family 1D member 2)
- SCGB2A1 (secretoglobin family 2A member 1)
- SCGB2A2 (secretoglobin family 2A member 2)
- SCRG1 (stimulator of chondrogenesis 1)
- SHB (SH2 domain containing adaptor protein B)
- SNX7 (sorting nexin 7)
- SORL1 (sortilin related receptor 1)
- SPARCL1 (SPARC like 1)
- SPON1 (spondin 1)
- SULF1 (sulfatase 1)
- SYNM (synemin)
- TDO2 (tryptophan 2,3-dioxygenase)
- TENT4A (terminal nucleotidyltransferase 4A)
- TF (transferrin)
- THBS2 (thrombospondin 2)
- THY1 (Thy-1 cell surface antigen)
- TRIB3 (tribbles pseudokinase 3)
- TRIM13 (tripartite motif containing 13)
- TRIM2 (tripartite motif containing 2)
- TRPS1 (transcriptional repressor GATA binding 1)
- UBE2L6 (ubiquitin conjugating enzyme E2 L6)
- VAMP1 (vesicle associated membrane protein 1)
- VEGFA (vascular endothelial growth factor A)
- VPS72 (vacuolar protein sorting 72 homolog)
- VSNL1 (visinin like 1)
- VTCN1 (V-set domain containing T cell activation inhibitor 1)
- XIST (X inactive specific transcript)
- ZFP36L2 (ZFP36 like 2 zinc finger CCCH-type)
- ZIC1 (Zic family zinc finger 1)
- ZNF395 (zinc finger protein 395)
- ZNF91 (zinc finger protein 91)

Decreased expression (69):
ALDH1A2, ANXA3, ANXA5, ATP1B3, AURKA, BLTP2, BUD23, CALU, CDH2, CDKN1C, CLIC1, CYP1B1, DDX3Y, DEFB1, DKK1, DUSP5, DYNLT3, ECI2, EIF1AY, EIF4B, EIF5A, ETF1, FABP5, FOLR1, FUT8,
HOXC6, HSPA8, IL6ST, ITGB1BP1, JPT1, KDM5D, KRT10, LAMC1, NAAA, NME4, NPY1R, NR2F2, PCYOX1L, PGK1, PLAC8, PLK2, PNMA1, PPARG, PPP2R2A, PRDX4, PTP4A2, RASA4, RBP1, RPL27A, RPL36AL,
RPL38, RPS11, RPS4Y1, SACS, SGCB, SLPI, SORD, SOX4, SRSF9, TBL1X, TCN1, TESC, TFF1, TFPI, TGM2, TM4SF1, TSPAN8, UGCG, ZBTB38
